Organism: Homo sapiens
Source: Enrichr library LINCS L1000 Chem Pert
Set type: genes differentially expressed after treatment with a drug or compound
Resource: https://clue.io/

Up-regulated or higher (23):
AAK1 ALDH6A1 AQP1 ASMT ATP1A1 CCL18 CDKN2D CERS4 CLDN7 CORO1A DCAF11 EDEM2 EHD1 EMC7 GPAA1 H2BC4 HCG4B OXCT1 PHKB PLXDC1 SGF29 SMNDC1 WDR26

Down-regulated or lower (20):
COMMD8, TARBP1, CHN2, BCAR3, PPFIBP2, UBR7, PPIA, ID4, ANKRD12, DYRK1B, TM9SF1, MELK, LLPH, ZNF862, RADX, TAF9B, FOLH1, MLEC, IL22RA1, ACTB

Set: CPC013 PC3 24H-s1148-10.0
